# Fusidic acid_Panc 03.27

Organism: Homo sapiens
Source: Harmonizome dataset Tahoe Therapeutics Tahoe 100M Perturbation Atlas
Set type: drug perturbation
Association: gene-drug perturbation associations by differential expression of gene following drug perturbation
Measurement: gene expression by RNA-seq

Fusidic acid perturbation in Panc 03.27 cell line (Tahoe Therapeutics)

Increased expression (100):
HIVEP2 DCBLD2 MACF1 HNRNPA2B1 DSPP AFDN LMO7 EZR ABTB2 MYO5B LAMB3 SMAD3 TJP1 NEDD4L HNRNPH1 VMP1 LAMC2 MYH9 SIPA1L1 SLC38A2 DSCAM NAV2 SVIL CD44 FMNL2
DDX5 CTNNA1 SH3KBP1 BACE2 TRIO IGF2BP2 RNF213 NR3C1 INTS6 ADAMTS9 DUSP10 HSP90AB1 AKAP13 RPL41 HNRNPA1 LAMC1 SAMD4A ENO1 RAPGEF2 BCAR3 ACTN1 SPTAN1 SPTBN1 AREG PPP1R15A
MYO6 MT2A MAL2 CAPRIN2 PHLDB2 ETS1 SON CTBP2 MAP4K4 ARHGAP5 APLP2 TBC1D8 GULP1 HSPA8 GOLGB1 SOX9 RIMKLB MAST4 KLF12 CANX MGAT5 FAM107B DST LAMA4 NPM1
EXT1 ARHGAP26 HNRNPC TXNIP GBE1 FRMD6 RUNX1 YWHAZ TMF1 GRB10 YBX3 CALR DIAPH1 EHF ANO6 ANKRD12 DDX3X SMYD3 PKM ERBIN CTNNB1 SLC12A2 ANKRD33B PPFIBP1 LUC7L3

Decreased expression (100):
- GAPDH (glyceraldehyde-3-phosphate dehydrogenase)
- GPRC5A (G protein-coupled receptor class C group 5 member A)
- MUC4 (mucin 4, cell surface associated)
- PTMA (prothymosin alpha)
- HMGA1 (high mobility group AT-hook 1)
- IGFBP3 (insulin like growth factor binding protein 3)
- FTH1 (ferritin heavy chain 1)
- FUT8 (fucosyltransferase 8)
- ACTG1 (actin gamma 1)
- LY6E (lymphocyte antigen 6 family member E)
- TMSB10 (thymosin beta 10)
- PLAT (plasminogen activator, tissue type)
- TPT1 (tumor protein, translationally-controlled 1)
- HLA-B (major histocompatibility complex, class I, B)
- DLG1 (discs large MAGUK scaffold protein 1)
- KRT17 (keratin 17)
- RPS25 (ribosomal protein S25)
- KRT7 (keratin 7)
- RPS6 (ribosomal protein S6)
- B2M (beta-2-microglobulin)
- RPS15 (ribosomal protein S15)
- TAPBP (TAP binding protein)
- HLA-C (major histocompatibility complex, class I, C)
- RPS24 (ribosomal protein S24)
- LOC112694756 (uncharaterized LOC112694756)
- TMEM123 (transmembrane protein 123)
- RPS23 (ribosomal protein S23)
- C6orf132 (chromosome 6 open reading frame 132)
- RPL28 (ribosomal protein L28)
- S100A6 (S100 calcium binding protein A6)
- ANXA2 (annexin A2)
- EIF1 (eukaryotic translation initiation factor 1)
- KRT18 (keratin 18)
- RPL8 (ribosomal protein L8)
- PABPC1 (poly(A) binding protein cytoplasmic 1)
- F3 (coagulation factor III, tissue factor)
- TNFSF10 (TNF superfamily member 10)
- GNAS (GNAS complex locus)
- RPLP1 (ribosomal protein lateral stalk subunit P1)
- CAV1 (caveolin 1)
- RPS5 (ribosomal protein S5)
- UGCG (UDP-glucose ceramide glucosyltransferase)
- MAP3K13 (mitogen-activated protein kinase kinase kinase 13)
- HLA-E (major histocompatibility complex, class I, E)
- KRT8 (keratin 8)
- RPS13 (ribosomal protein S13)
- P4HA1 (prolyl 4-hydroxylase subunit alpha 1)
- PPDPF (pancreatic progenitor cell differentiation and proliferation factor)
- DAPK1 (death associated protein kinase 1)
- RPL19 (ribosomal protein L19)
- SYT14 (synaptotagmin 14)
- UBC (ubiquitin C)
- PLEKHA5 (pleckstrin homology domain containing A5)
- DPYD (dihydropyrimidine dehydrogenase)
- TPM4 (tropomyosin 4)
- HIF1A (hypoxia inducible factor 1 subunit alpha)
- ATP5F1B (ATP synthase F1 subunit beta)
- RPL30 (ribosomal protein L30)
- NT5C2 (5'-nucleotidase, cytosolic II)
- ARPC2 (actin related protein 2/3 complex subunit 2)
- RPS16 (ribosomal protein S16)
- OSMR (oncostatin M receptor)
- TMSB4X (thymosin beta 4 X-linked)
- PARD6B (par-6 family cell polarity regulator beta)
- CD2AP (CD2 associated protein)
- FCHSD2 (FCH and double SH3 domains 2)
- RPL36A (ribosomal protein L36a)
- EMP1 (epithelial membrane protein 1)
- RPS8 (ribosomal protein S8)
- ZNF609 (zinc finger protein 609)
- CDCP1 (CUB domain containing protein 1)
- S100A10 (S100 calcium binding protein A10)
- HSPA5 (heat shock protein family A (Hsp70) member 5)
- MBNL2 (muscleblind like splicing regulator 2)
- RPL11 (ribosomal protein L11)
- POLR2A (RNA polymerase II subunit A)
- PTBP3 (polypyrimidine tract binding protein 3)
- NPEPPS (aminopeptidase puromycin sensitive)
- TC2N (tandem C2 domains, nuclear)
- RPS29 (ribosomal protein S29)
- ZFAND3 (zinc finger AN1-type containing 3)
- FOSL1 (FOS like 1, AP-1 transcription factor subunit)
- ITGB4 (integrin subunit beta 4)
- MINDY2 (MINDY lysine 48 deubiquitinase 2)
- RPS11 (ribosomal protein S11)
- SORBS2 (sorbin and SH3 domain containing 2)
- RPS21 (ribosomal protein S21)
- DEK (DEK proto-oncogene)
- WDR45B (WD repeat domain 45B)
- ZDHHC20 (zDHHC palmitoyltransferase 20)
- RPL31 (ribosomal protein L31)
- CCND1 (cyclin D1)
- RACK1 (receptor for activated C kinase 1)
- RPL23 (ribosomal protein L23)
- FAU (FAU ubiquitin like and ribosomal protein S30 fusion)
- H3-3B (H3.3 histone B)
- RPL32 (ribosomal protein L32)
- LDHA (lactate dehydrogenase A)
- RPL15 (ribosomal protein L15)
- SULF2 (sulfatase 2)
